# LJP006 HME1 24H-AS-605240-3.33

Organism: Homo sapiens
Source: Enrichr library LINCS L1000 Chem Pert
Set type: genes differentially expressed after treatment with a drug or compound
Resource: https://clue.io/

Up-regulated or higher (178):
ARID5B, ECHDC2, TNFSF10, HLA-F, CD58, CXCL2, MYL9, CRISPLD2, BST2, NEFL, IFI6, RARRES1, DSG3, COL5A2, TYMP, MATN2, KLF4, C1R, LY6D, SFN, XAF1, PDGFD, C1S, TPM1, CREG1,
IL32, BTG2, SIAH2, GBP1, VPS13B, PLA2G15, LOC220594, TRIM22, P4HA2, LGALS3BP, NHERF1, DEPP1, GSN, SERPINF1, FAM30A, ATP1B1, NEFH, TPM2, VAV3, FOSL2, ABHD4, BCL3, MIR22HG, UBA7, CKB,
FBN2, MX1, MTSS1, COL5A1, CBLB, EFNA1, CYB561, RIOK3, OSR2, STARD5, SERPINB13, ADCY9, ALDH1A1, SPON2, STOM, NPR3, PIK3C2B, ST6GALNAC2, TPST2, HLA-C, DST, PSMB9, ERBB2, PDCD4, SCPEP1,
TGFB1I1, ISG15, WDR41, F12, LOXL1, GM2A, FXYD3, IFITM2, SCARB1, EGFR, FADS3, GADD45B, FBLN1, HLA-B, CASP7, LGALS3, DCN, IMPA2, MAF, ACTA2, KRT17, AHNAK2, TNS1, TMEM45A, TAGLN,
MID1, LUM, NFKBIA, ZMIZ1, HLA-G, SIDT2, OLFML2A, PPIC, NUPR1, LAMB2, HSPB1, HBB, HMOX1, COL1A1, CFB, PALLD, BCL11A, TRIM29, TRIM16, HACD1, CEBPA, CDKN1C, IGFBP3, BEX3, HSPB8,
ATP2B4, SULF1, CDH3, ASS1, KRT14, EFEMP1, PKIG, EPHX1, CDKN1A, CSRP2, P3H2, BLVRB, COL3A1, TLE1, SERPINA3, MVP, RHOB, CXCL12, ALDH3A2, DSTN, SOD2, CA12, PLAGL1, TPD52L1, NREP,
TNFAIP2, GPC1, PLA2G2A, CRYAB, IRF9, GRN, GAS1, TLE4, PBX1, PTGDS, CLU, GATA6, CLIC3, DSC3, CA1, TSC22D3, COL1A2, RELB, CELF2, GPNMB, PLXNB2, IRF1, OPTN, STAT1, ATP8B4,
GALNT2, IFI27, PTGIS

Down-regulated or lower (95):
- H4C3 (H4 clustered histone 3)
- HSPH1 (heat shock protein family H (Hsp110) member 1)
- SLC20A1 (solute carrier family 20 member 1)
- SPC25 (SPC25 component of NDC80 kinetochore complex)
- CDCA4 (cell division cycle associated 4)
- CDCP1 (CUB domain containing protein 1)
- CD200 (CD200 molecule)
- UPP1 (uridine phosphorylase 1)
- DOCK4 (dedicator of cytokinesis 4)
- EREG (epiregulin)
- GALNT3 (polypeptide N-acetylgalactosaminyltransferase 3)
- TRIM2 (tripartite motif containing 2)
- PNP (purine nucleoside phosphorylase)
- HBEGF (heparin binding EGF like growth factor)
- PCSK1 (proprotein convertase subtilisin/kexin type 1)
- THBS4 (thrombospondin 4)
- CEP170 (centrosomal protein 170)
- UBE2C (ubiquitin conjugating enzyme E2 C)
- PPARG (peroxisome proliferator activated receptor gamma)
- ETV1 (ETS variant transcription factor 1)
- TNC (tenascin C)
- PRIM1 (DNA primase subunit 1)
- RAC2 (Rac family small GTPase 2)
- BAG3 (BAG cochaperone 3)
- PDE4B (phosphodiesterase 4B)
- DKK1 (dickkopf Wnt signaling pathway inhibitor 1)
- NET1 (neuroepithelial cell transforming 1)
- ASPH (aspartate beta-hydroxylase)
- TFPI2 (tissue factor pathway inhibitor 2)
- MMP1 (matrix metallopeptidase 1)
- HMGA1 (high mobility group AT-hook 1)
- NT5E (5'-nucleotidase ecto)
- CSE1L (chromosome segregation 1 like)
- TGFA (transforming growth factor alpha)
- PLK1 (polo like kinase 1)
- DUSP4 (dual specificity phosphatase 4)
- RAD51AP1 (RAD51 associated protein 1)
- HACD3 (3-hydroxyacyl-CoA dehydratase 3)
- STC1 (stanniocalcin 1)
- G0S2 (G0/G1 switch 2)
- ANXA3 (annexin A3)
- MAP4K4 (mitogen-activated protein kinase kinase kinase kinase 4)
- HSD17B2 (hydroxysteroid 17-beta dehydrogenase 2)
- HMGA2 (high mobility group AT-hook 2)
- HMGB1 (high mobility group box 1)
- SPRY2 (sprouty RTK signaling antagonist 2)
- TFAP2B (transcription factor AP-2 beta)
- F2RL1 (F2R like trypsin receptor 1)
- ELK3 (ETS transcription factor ELK3)
- PARP2 (poly(ADP-ribose) polymerase 2)
- CDC25A (cell division cycle 25A)
- ETV5 (ETS variant transcription factor 5)
- NPTX2 (neuronal pentraxin 2)
- MUC5AC (mucin 5AC, oligomeric mucus/gel-forming)
- FOSL1 (FOS like 1, AP-1 transcription factor subunit)
- HSPA8 (heat shock protein family A (Hsp70) member 8)
- EMG1 (EMG1 N1-specific pseudouridine methyltransferase)
- TGFBR2 (transforming growth factor beta receptor 2)
- NKX2-2 (NK2 homeobox 2)
- CD44 (CD44 molecule (IN blood group))
- MMP3 (matrix metallopeptidase 3)
- IFRD2 (interferon related developmental regulator 2)
- RPA3 (replication protein A3)
- STEAP1 (STEAP family member 1)
- SPRY4 (sprouty RTK signaling antagonist 4)
- PHLDA1 (pleckstrin homology like domain family A member 1)
- AREG (amphiregulin)
- TRIB2 (tribbles pseudokinase 2)
- ZWINT (ZW10 interacting kinetochore protein)
- CCND1 (cyclin D1)
- PRSS2 (serine protease 2)
- TMEM97 (transmembrane protein 97)
- NELL2 (neural EGFL like 2)
- DHRS2 (dehydrogenase/reductase 2)
- CKS1B (CDC28 protein kinase regulatory subunit 1B)
- LMO3 (LIM domain only 3)
- SLC43A3 (solute carrier family 43 member 3)
- RRM2 (ribonucleotide reductase regulatory subunit M2)
- EIF4EBP1 (eukaryotic translation initiation factor 4E binding protein 1)
- DCBLD2 (discoidin, CUB and LCCL domain containing 2)
- TM4SF1 (transmembrane 4 L six family member 1)
- PTGS2 (prostaglandin-endoperoxide synthase 2)
- GALNT6 (polypeptide N-acetylgalactosaminyltransferase 6)
- GINS2 (GINS complex subunit 2)
- PLAU (plasminogen activator, urokinase)
- BUB1 (BUB1 mitotic checkpoint serine/threonine kinase)
- MCM4 (minichromosome maintenance complex component 4)
- ENPP1 (ectonucleotide pyrophosphatase/phosphodiesterase 1)
- STX1A (syntaxin 1A)
- MSH2 (mutS homolog 2)
- DUSP6 (dual specificity phosphatase 6)
- HSPD1 (heat shock protein family D (Hsp60) member 1)
- MLPH (melanophilin)
- ITGB5 (integrin subunit beta 5)
- MMP9 (matrix metallopeptidase 9)
